Gene set: CPD003 MCF7 24H-tyloxapol-10.0
Species: Homo sapiens
Database: Enrichr library LINCS L1000 Chem Pert
Set type: genes differentially expressed after treatment with a drug or compound
Resource: https://clue.io/

Up-regulated or higher (36):
FERMT2, EAPP, PPARG, GRID2, EI24, NCR3, THEMIS2, CDH3, PKLR, LILRB3, CYP2W1, CCR9, STK10, CDKN2D, SLC27A3, ASRGL1, MIR9-1HG, CFH, APOE, ARID5A, ERLIN1, AKT1, ADH5, DCAF10, PPFIBP1,
USP14, FBLN1, EDA, BHLHE40, NBR1, MAP2K2, CROCC, ADCYAP1, EPHB2, SNCA, CDHR1

Down-regulated or lower (15):
LRRC14, TIMM17B, APOC4, CTNNA1, GUCY1A2, PNMA2, BCAR3, ASGR2, STAT5B, BRCA2, ADH5, CENPA, CYP3A43, TOR1A, FKBP4
